# Prostate Organoid Culture Foxa1 GSE128666 1

Organism: Mus musculus
Source: Enrichr library RNAseq Automatic GEO Signatures Mouse
Set type: genes differentially expressed between conditions of a GEO RNA-seq study

Up-regulated or higher (250):
Plp2, Zfp593, B4galt1, BC029722, Cd34, Ywhaq-ps1, Mad2l2, Mapk1, Gpr161, Kcnk7, Mvp, Rhod, Yars1, Dse, S100a14, Slco5a1, Fscn1, Vat1, Galnt7, Mreg, Slain2, Krt42, Hyal2, Pdzd11, Lypd6b,
Emc4, Map6, Eif1ad3, Hspbap1, Abl2, Akr1a1, Tmem50b, Slc7a11, Cavin1, Mier1, Rabl6, Gss, Trim16, Zbtb38, Cachd1, Eogt, Tomm70a, Lrrc41, Schip1, Ass1, Gimap9, Calhm2, Vps26c, Chmp6, Nit2,
Bmyc, Nipal4, Fam98b, Cyp3a13, Rgs19, S100a16, Igfbp7, Il17rc, Slc35d1, Surf4, Abhd5, Hook1, Gnai3, Txnl1, Acot9, Map3k20, Thsd7a, Anxa2, Clcn5, Zdhhc5, Lgals1, Klhl6, Slc26a9, Slc35e4, BC052040,
Csnk2a1, Ptges2, Sec24d, Lsm14b, Rgs12, Cast, Tnfaip1, Cd80, Kazn, Lzts1, Wwp1, Dffa, Rnf11, Mtcl2, Cavin3, Il34, Tfg, Septin5, Dync1i2, Mdfic, Cerk, Dimt1, Acot7, Gsn, Tcstv5a,
Rnf183, Ehd4, Map4k4, Gsdmd, Igfbp3, Senp5, Dusp14, Ddx31, Rab11a, Camsap1, Il23a, Rnf24, Abcg2, Htr1b, Stab1, Tgfa, Prdx1, Il24, Rps6ka4, Cldn1, Atg3, Slc4a7, Ap2b1, Adgrg7, Tuba1a,
Mmadhc, Loxl4, Mpzl2, Zc3h12c, Coq10b, Ntmt1, Actr1a, Dnajc24, Cdk11b, Nfe2l2, Dpp4, Eif2b3, Ercc1, Tmem43, Gnai2, Tcp11l1, Pls3, Zfyve9, Cnp, Nebl, Irf6, Lrrc42, Stom, Itga3, D16Ertd472e,
Ugt1a7c, Lrrc40, Ak1, Gcnt2, Gucy1a2, Gsto1, Plcg1, AA986860, Acsl4, Gnb1, Slc30a4, Plekho2, Fam110a, Luzp1, Plekha3, Stn1, Rasgrp1, Phlda3, Ppdpf, Itgav, Actn1, Il1rl2, Ncs1, Ly6f, Tes,
Xrn2, Pithd1, Sprr2h, Dlat, Ldhd, Clp1, Usp8, Surf6, Rnh1, Capn2, Ctnnd1, Atp1a2, Naa25, Cox18, Aen, Trub2, Elmo2, Sh3bgrl3, Dpysl2, P3h2, Morc3, Pofut1, Ehd2, Clic4, Lgals7,
Ugt1a8, Slc23a2, Zdhhc3, Upk3bl, Tmprss11e, Klf16, Sash3, Septin2, Cd151, Prxl2a, Gtf2f2, Naa60, M1ap, Elovl1, Tceal8, 9130401M01Rik, Rae1, Stau1, Tubb2b, Tnfsf4, Cd109, Tmem41a, Anapc2, Rragc, Cldnd1,
Tiprl, Csta1, Anxa7, Clca2, Gda, Wdr5, Tslp, Eif1ad7, Katnbl1, Enox1, Tsku, Mrps5, Ggta1, Ca5b, Senp2, Gnas, Havcr2, Cflar, H13, Slc25a24, Esd, Bcar3, Tdpoz8, Gm5300, Sema4f

Down-regulated or lower (250):
1810010H24Rik, 9130230L23Rik, Abcb9, Acad10, Acsm3, Acss1, Adgrf5, Agl, Agmo, Agr2, Aldh1a1, Ankrd37, Appl2, Aqp5, Arap1, Arfgef3, Arhgef26, Arhgef38, Arsg, Asic1, Atp1b1, Atp6v0a1, Atp8a2, B4galt4, BB114814,
BC021891, Bche, Btn2a2, C1qtnf6, Cadps2, Capn6, Catsperd, Cbr2, Cbs, Ccdc149, Cdc14a, Cdcp3, Cdkl5, Cdx2, Ces2g, Cfap20dc, Chchd10, Chchd7, Chst10, Cldn10, Clic5, Clmn, Cmtm8, Cracdl, Cryl1,
Ctdspl, Cyp27a1, Cyp2f2, Cyp2u1, Dach1, Dagla, Decr1, Dmd, Dnai1, Dram2, Dtna, E030030I06Rik, Edil3, Enho, Entpd6, Epg5, Epm2aip1, F2r, Fam161a, Fam3d, Fbxo24, Fcamr, Fchsd2, Fgfr3, Fn3k,
Foxd2, Foxred2, Fry, Fzd4, Galnt5, Gata2, Gca, Gde1, Gfra4, Gm16574, Gm2539, Gm2568, Gne, Gpld1, Grhl1, Grid2, Gsdme, Gspt2, Gstm2, Gstt3, Hapln3, Hdx, Hepacam2, Hif1a, Igsf5,
Il15ra, Inpp5j, Ints6l, Iqgap2, Itih2, Ivns1abp, Jmjd8, Kcnc3, Kctd12, Kctd17, Kif19a, Klhl13, Klhl29, Ldlrad3, Lgals12, Lmo4, Lpar1, Lpcat2, Lratd1, Lrig1, Lrrc27, Lrrk2, Lyplal1, Mapre2, Mboat2,
Mcf2l, Meis1, Mettl27, Mfge8, Mfsd6l, Mindy1, Mks1, Mlph, Mme, Msra, Myh10, Myo5c, Myom1, Ndnf, Nectin3, Neu1, Ngfr, Nherf2, Nkx3-1, Nr2f1, Nrip3, Nrk, Nup210, Oas1f, Osbpl6,
Osbpl7, P2rx7, Pccb, Pcolce, Pdcd4, Pdk2, Pigr, Pik3ap1, Pitx2, Pllp, Plpp6, Pm20d2, Poli, Pon3, Ppa2, Ppargc1a, Ppil6, Ppp1r13b, Prkca, Ptgr1, Ptgr3, Ptn, Pxylp1, Pygb, Pyurf,
Rab17, Rap1gap, Rasef, Rasl11a, Rassf3, Rassf6, Rbm12b1, Rbm20, Retsat, Rims2, Ripor2, Rnasel, Rnf128, Rnf181, Rundc1, Rwdd3, Sav1, Sec14l1, Sgsm3, Sh2d3c, Shisa2, Sidt1, Slc16a7, Slc25a23, Slc25a35,
Slc25a44, Slc34a2, Slc35a3, Slc36a1, Slc7a4, Slco4c1, Sntb1, Snx20, Sorbs3, Sort1, Sox5, Spdef, Stag3, Stc2, Stox2, Syt7, Tab1, Tacc1, Tbc1d8, Tcf7l1, Tdp2, Tdrkh, Tet1, Tex26, Tlcd3a,
Tlcd4, Tmem108, Tmem181a, Tmem181b-ps, Tmem238l, Tmem44, Tob1, Tox3, Trf, Tsc2, Tst, Ttpa, Unc13b, Unc5b, Vldlr, Vnn1, Vnn3, Wdr41, Wnt5a, Yipf6, Zdhhc14, Zfhx4, Zfp386, Zfp57, Zfp618

Study: GSE128666
